Set: LJP006 HME1 3H-PF-562271-10
Species: Homo sapiens
Database: Enrichr library LINCS L1000 Chem Pert
Set type: genes differentially expressed after treatment with a drug or compound
Resource: https://clue.io/

Up-regulated or higher (46):
- OSBPL9 (oxysterol binding protein like 9)
- LGR5 (leucine rich repeat containing G protein-coupled receptor 5)
- CFTR (CF transmembrane conductance regulator)
- KRT8 (keratin 8)
- FZD6 (frizzled class receptor 6)
- SCNN1A (sodium channel epithelial 1 subunit alpha)
- BCHE (butyrylcholinesterase)
- CYFIP2 (cytoplasmic FMR1 interacting protein 2)
- SLCO1B3 (solute carrier organic anion transporter family member 1B3)
- PLA1A (phospholipase A1 member A)
- FXYD2 (FXYD domain containing ion transport regulator 2)
- CDK5RAP3 (CDK5 regulatory subunit associated protein 3)
- KCNMA1 (potassium calcium-activated channel subfamily M alpha 1)
- OLFM4 (olfactomedin 4)
- SNX10 (sorting nexin 10)
- EIF5A (eukaryotic translation initiation factor 5A)
- EFEMP1 (EGF-like fibulin extracellular matrix protein 1)
- TPCN1 (two pore segment channel 1)
- CETN3 (centrin 3)
- GULP1 (GULP PTB domain containing engulfment adaptor 1)
- TFPI (tissue factor pathway inhibitor)
- PLCB4 (phospholipase C beta 4)
- HLA-DQA1 (major histocompatibility complex, class II, DQ alpha 1)
- GMDS (GDP-mannose 4,6-dehydratase)
- NR2F2 (nuclear receptor subfamily 2 group F member 2)
- PSIP1 (PC4 and SRSF1 interacting protein 1)
- NEBL (nebulette)
- TSPAN12 (tetraspanin 12)
- DNAJC12 (DnaJ heat shock protein family (Hsp40) member C12)
- RHOT1 (ras homolog family member T1)
- TPD52 (tumor protein D52)
- ANXA4 (annexin A4)
- DST (dystonin)
- SLC12A2 (solute carrier family 12 member 2)
- SH3BGRL (SH3 domain binding glutamate rich protein like)
- SERPINE2 (serpin family E member 2)
- PAN2 (poly(A) specific ribonuclease subunit PAN2)
- CAV2 (caveolin 2)
- EPCAM (epithelial cell adhesion molecule)
- RARRES1 (retinoic acid receptor responder 1)
- SMAD6 (SMAD family member 6)
- CLIC5 (CLIC family member 5)
- TSPAN13 (tetraspanin 13)
- CEACAM6 (CEA cell adhesion molecule 6)
- GPM6A (glycoprotein M6A)
- CFH (complement factor H)

Down-regulated or lower (131):
- DUSP1 (dual specificity phosphatase 1)
- DUSP5 (dual specificity phosphatase 5)
- NAMPT (nicotinamide phosphoribosyltransferase)
- KRT5 (keratin 5)
- ELL2 (elongation factor for RNA polymerase II 2)
- KLF6 (KLF transcription factor 6)
- TUBB2A (tubulin beta 2A class IIa)
- ICAM1 (intercellular adhesion molecule 1)
- DUSP4 (dual specificity phosphatase 4)
- GADD45A (growth arrest and DNA damage inducible alpha)
- RAP2B (RAP2B, member of RAS oncogene family)
- RCAN1 (regulator of calcineurin 1)
- GAS1 (growth arrest specific 1)
- IL1B (interleukin 1 beta)
- CHST2 (carbohydrate sulfotransferase 2)
- ANPEP (alanyl aminopeptidase, membrane)
- NFIL3 (nuclear factor, interleukin 3 regulated)
- NR4A2 (nuclear receptor subfamily 4 group A member 2)
- CDC25A (cell division cycle 25A)
- TGFBR3 (transforming growth factor beta receptor 3)
- MIR22HG (MIR22 host gene)
- UPP1 (uridine phosphorylase 1)
- NFKBIA (NFKB inhibitor alpha)
- SMAD7 (SMAD family member 7)
- BTG1 (BTG anti-proliferation factor 1)
- SUV39H1 (SUV39H1 histone lysine methyltransferase)
- PLIN2 (perilipin 2)
- MAFB (MAF bZIP transcription factor B)
- MAFF (MAF bZIP transcription factor F)
- IL6 (interleukin 6)
- PTX3 (pentraxin 3)
- SOD2 (superoxide dismutase 2)
- CXCL1 (C-X-C motif chemokine ligand 1)
- KRT14 (keratin 14)
- SOX9 (SRY-box transcription factor 9)
- MCL1 (MCL1 apoptosis regulator, BCL2 family member)
- CH25H (cholesterol 25-hydroxylase)
- KDM3A (lysine demethylase 3A)
- DUSP6 (dual specificity phosphatase 6)
- HES1 (hes family bHLH transcription factor 1)
- TIPARP (TCDD inducible poly(ADP-ribose) polymerase)
- CDKN1A (cyclin dependent kinase inhibitor 1A)
- FHL2 (four and a half LIM domains 2)
- WEE1 (WEE1 G2 checkpoint kinase)
- EGR2 (early growth response 2)
- IER2 (immediate early response 2)
- SDC4 (syndecan 4)
- LDLR (low density lipoprotein receptor)
- CEBPB (CCAAT enhancer binding protein beta)
- ABL1 (ABL proto-oncogene 1, non-receptor tyrosine kinase)
- LOC388796
- XBP1 (X-box binding protein 1)
- DDIT4 (DNA damage inducible transcript 4)
- RELB (RELB proto-oncogene, NF-kB subunit)
- ELF1 (E74 like ETS transcription factor 1)
- TSC22D2 (TSC22 domain family member 2)
- SPHK1 (sphingosine kinase 1)
- SCGB2A2 (secretoglobin family 2A member 2)
- TNFAIP3 (TNF alpha induced protein 3)
- SLC2A1 (solute carrier family 2 member 1)
- IER5 (immediate early response 5)
- SOX4 (SRY-box transcription factor 4)
- CCNF (cyclin F)
- IRF1 (interferon regulatory factor 1)
- NR4A3 (nuclear receptor subfamily 4 group A member 3)
- STC2 (stanniocalcin 2)
- NRIP1 (nuclear receptor interacting protein 1)
- SIRT3 (sirtuin 3)
- SYNJ2 (synaptojanin 2)
- HMOX1 (heme oxygenase 1)
- ZFP36L2 (ZFP36 like 2 zinc finger CCCH-type)
- MED17 (mediator complex subunit 17)
- DNAJB1 (DnaJ heat shock protein family (Hsp40) member B1)
- CDKN1B (cyclin dependent kinase inhibitor 1B)
- RAE1 (ribonucleic acid export 1)
- GADD45B (growth arrest and DNA damage inducible beta)
- PHLDA1 (pleckstrin homology like domain family A member 1)
- FOSL1 (FOS like 1, AP-1 transcription factor subunit)
- JMJD6 (jumonji domain containing 6, arginine demethylase and lysine hydroxylase)
- FABP4 (fatty acid binding protein 4)
- RGS2 (regulator of G protein signaling 2)
- BAG3 (BAG cochaperone 3)
- DYRK3 (dual specificity tyrosine phosphorylation regulated kinase 3)
- ZC3H12A (zinc finger CCCH-type containing 12A)
- ADO (2-aminoethanethiol dioxygenase)
- SYNE3 (spectrin repeat containing nuclear envelope family member 3)
- KLHL21 (kelch like family member 21)
- EIF5 (eukaryotic translation initiation factor 5)
- GFPT2 (glutamine--fructose-6-phosphate transaminase 2)
- PHLDA2 (pleckstrin homology like domain family A member 2)
- BMP2 (bone morphogenetic protein 2)
- TNFAIP6 (TNF alpha induced protein 6)
- PDGFA (platelet derived growth factor subunit A)
- JUNB (JunB proto-oncogene, AP-1 transcription factor subunit)
- CBLB (Cbl proto-oncogene B)
- FASTKD5 (FASTK mitochondrial RNA regulator 5)
- SERTAD2 (SERTA domain containing 2)
- TGIF1 (TGFB induced factor homeobox 1)
- NEFL (neurofilament light chain)
- IER3 (immediate early response 3)
- SLC20A1 (solute carrier family 20 member 1)
- HILPDA (hypoxia inducible lipid droplet associated)
- CHIC2 (cysteine rich hydrophobic domain 2)
- RHOB (ras homolog family member B)
- KLHL9 (kelch like family member 9)
- ANGPTL4 (angiopoietin like 4)
- MAP2K3 (mitogen-activated protein kinase kinase 3)
- NFKB1 (nuclear factor kappa B subunit 1)
- TICAM1 (TIR domain containing adaptor molecule 1)
- LTF (lactotransferrin)
- PPIF (peptidylprolyl isomerase F)
- CDCA4 (cell division cycle associated 4)
- H2AX (H2A.X variant histone)
- JUN (Jun proto-oncogene, AP-1 transcription factor subunit)
- MYC (MYC proto-oncogene, bHLH transcription factor)
- NKX3-1 (NK3 homeobox 1)
- CDC42EP4 (CDC42 effector protein 4)
- HOXA5 (homeobox A5)
- FOXO1 (forkhead box O1)
- SLC30A1 (solute carrier family 30 member 1)
- BTG2 (BTG anti-proliferation factor 2)
- TACSTD2 (tumor associated calcium signal transducer 2)
- PNMA1 (PNMA family member 1)
- PTGER4 (prostaglandin E receptor 4)
- KCTD12 (potassium channel tetramerization domain containing 12)
- ADM (adrenomedullin)
- SERPINB3 (serpin family B member 3)
- CXCL8 (C-X-C motif chemokine ligand 8)
- TENT5A (terminal nucleotidyltransferase 5A)
- RBM15 (RNA binding motif protein 15)
- HBEGF (heparin binding EGF like growth factor)
